Set: CPC018 MCF7 24H-rs 39604 hydrochloride-10.0
Species: Homo sapiens
Database: Enrichr library LINCS L1000 Chem Pert
Set type: genes differentially expressed after treatment with a drug or compound
Resource: https://clue.io/

Up-regulated or higher (47):
- AAK1 (AP2 associated kinase 1)
- ADH5 (alcohol dehydrogenase 5 (class III), chi polypeptide)
- AHCYL2 (adenosylhomocysteinase like 2)
- AMOT (angiomotin)
- AOAH (acyloxyacyl hydrolase)
- APOC1 (apolipoprotein C1)
- BAP1 (BRCA1 associated deubiquitinase 1)
- BATF (basic leucine zipper ATF-like transcription factor)
- BHLHE40 (basic helix-loop-helix family member e40)
- BIN3 (bridging integrator 3)
- BTF3P11 (basic transcription factor 3 pseudogene 11)
- CACNA1D (calcium voltage-gated channel subunit alpha1 D)
- CBFA2T2 (CBFA2/RUNX1 partner transcriptional co-repressor 2)
- CBX3 (chromobox 3)
- CCHCR1 (coiled-coil alpha-helical rod protein 1)
- CCL25 (C-C motif chemokine ligand 25)
- CLCN7 (Cl-/H+ antiporter 7)
- CRY2 (cryptochrome circadian regulator 2)
- DICER1 (dicer 1, ribonuclease III)
- DLGAP4 (DLG associated protein 4)
- DSG2 (desmoglein 2)
- EDA (ectodysplasin A)
- FAM120A (family with sequence similarity 120 member A)
- FUBP1 (far upstream element binding protein 1)
- GRIK1 (glutamate ionotropic receptor kainate type subunit 1)
- GYS1 (glycogen synthase 1)
- HTR3A (5-hydroxytryptamine receptor 3A)
- HUS1 (HUS1 checkpoint clamp component)
- IL22RA1 (interleukin 22 receptor subunit alpha 1)
- INPP5B (inositol polyphosphate-5-phosphatase B)
- IQGAP1 (IQ motif containing GTPase activating protein 1)
- ITPR1 (inositol 1,4,5-trisphosphate receptor type 1)
- KIF22 (kinesin family member 22)
- LDLRAP1 (low density lipoprotein receptor adaptor protein 1)
- NAXD (NAD(P)HX dehydratase)
- NFIB (nuclear factor I B)
- NOTCH1 (notch receptor 1)
- RAD50 (RAD50 double strand break repair protein)
- RASA1 (RAS p21 protein activator 1)
- RELB (RELB proto-oncogene, NF-kB subunit)
- SEC63 (SEC63 protein translocation regulator)
- SLC27A3 (solute carrier family 27 member 3)
- STX1A (syntaxin 1A)
- TEX10 (testis expressed 10)
- WNT6 (Wnt family member 6)
- XK (X-linked Kx blood group antigen, Kell and VPS13A binding protein)
- ZSWIM1 (zinc finger SWIM-type containing 1)

Down-regulated or lower (10):
ADAM5, ASPN, CCNC, CHD7, FAM234B, GATA3, LGI1, MCTP1, MTCL1, NMT1
